BRD-K49865102_PD-0325901_HME1_24_h_3.33_um
Homo sapiens, Harmonizome dataset LINCS L1000 CMAP Signatures of Differentially Expressed Genes for Small Molecules

Set type: small molecule perturbation
Association: gene-small molecule associations by differential expression of gene following small molecule perturbation
Measurement: gene expression by L1000 assay

Increased expression (165):
1060P11.3, ABCG2, ABHD4, ACKR3, ACTA2, ADCY9, AKR1B10, AKR1C3, ALAS2, ALDH1A1, ALDH2, ANXA4, AOPEP, ATF3, ATP1B1, ATP1B3, BLNK, BLVRB, BTG1, C1R, C1S, C3, CA1, CADM1, CCDC92,
CCL20, CD58, CDH3, CELF2, CFB, CFD, CLIC3, CLU, CNN1, COL1A1, COL1A2, COL3A1, CPQ, CREG1, CRISPLD2, CRYAB, CSRP2, CXADR, DNAJB2, DNAJC6, DNASE2, DSP, DST, DSTN, E2F2,
EFEMP1, EFNA1, EPHX1, FOLR1, FTH1, GADD45B, GALNT2, GATA6, GBP1, GLUL, GPNMB, GREM1, GRN, HBB, HEG1, HLA-B, HLA-F, HMOX1, HSPB1, HSPB8, ICAM1, ID3, IFI27, IFI6, IGFBP3,
IGFBP5, IL15, IL32, IRF6, ISG15, ITGAV, KLF4, KRT13, LCN2, LGALS3, LIMS2, LMOD1, LUM, MAF, MAGEA3, MAGEA6, MAN1A1, MATN2, MEIS1, MGP, MLLT11, MVP, MXI1, MXRA5, MYL9,
NCAM1, NDRG1, NEFL, NFKBIA, NUPR1, OLFM4, OLFML2A, ORAI3, OSR2, P4HA2, PALLD, PDCD4, PDGFC, PERP, PEX11A, PIK3C2B, PLXNB2, PPIC, RARRES1, RBKS, RBP1, REG1A, RIOK3, ROBO1, S100A7,
SDC2, SEL1L3, SELENBP1, SERPINA3, SERPINF1, SH3BGRL, SIDT2, SOD2, SORBS2, SPON2, SSBP2, ST6GALNAC2, STAT1, STAT3, STMN2, SULF1, SULT1A1, SULT1A2, SYBU, TAGLN, TMEM45A, TMOD1, TMT1A, TNFAIP3, TNFSF10,
TNS1, TP53I3, TPD52L1, TPM1, TPST2, TRIM16, TSC22D3, TUBA1A, VAT1, XIST, XK, YPEL5, ZMAT3, ZMIZ1, ZSCAN31

Decreased expression (117):
ALDH1A3, AMD1, ANXA3, AREG, ARHGAP29, ARHGDIA, ASPH, AURKA, AZGP1, BIN1, BIRC5, BOP1, BUB1, C1QBP, CCNA2, CCND1, CD44, CDC25A, CDC6, CDK1, CHI3L1, COTL1, CSE1L, CYTL1, DBF4,
DCBLD2, DDX3Y, DKK1, DTL, DUSP4, DUSP6, ECT2, EIF1AY, EIF4EBP1, ELK3, EREG, ETV1, EZH2, FABP5, FASN, FEN1, FOSL1, G0S2, GINS2, GLRX, GNG11, H4C3, HMGA1, HMGA2, HNRNPAB,
HSPA8, HSPD1, HSPH1, IER3, IGF2BP3, ITGB5, KDM5D, KIF20A, LBR, LIG1, LMNB1, LPAR1, MAD2L1, MAP4K4, MCM10, MCM3, MCM4, MCM5, MCM6, MCM7, MLPH, MRPL12, MTHFD1, NAV3, NET1,
NRP1, NT5E, PA2G4, PCNA, PDE4B, PHLDA1, PLK1, PNP, PRSS23, PTGS2, QDPR, RAC2, RANBP1, RPS4Y1, RRM2, S100B, SFRP1, SLC20A1, SMC4, SOX9, SPRY2, SPRY4, SRM, STEAP1, STX1A,
SUV39H1, SYNCRIP, TACC3, TFPI2, TGFBR2, THBS4, TM4SF1, TNC, TNNT1, TOP2A, TPX2, TRIP13, UAP1, UBE2C, UBE2S, ZC3H13, ZWINT
